Gene list: CPC006 COV644 6H-ed csc 15-10.0
Species: Homo sapiens
Database: Enrichr library LINCS L1000 Chem Pert
Set type: genes differentially expressed after treatment with a drug or compound
Resource: https://clue.io/

Up-regulated or higher (120):
ABCB6, ADAM28, AKR1C3, ALDH7A1, ANKRD12, ARHGAP19, ARHGAP22, ATF7IP, ATP6V0A1, BCKDHB, BIRC3, CALU, COL1A2, CRK, CYP2A7P1, CYP2W1, DAPK2, DDX17, DMWD, DPF2, DPM3, DPT, DTNA, DUT, ECPAS,
EDA2R, ENOPH1, EPOR, ERC2, GMFB, GYG2, HAVCR1, HSPA13, HTR5A, IFNA14, IL17RC, IL27RA, IL6ST, ILF3, ITCH, ITFG2, ITM2B, KCND3, KCNK5, KCNK7, KIAA0319L, KRIT1, KRT31, LAG3, LAX1,
LSM14A, MAPRE3, MEAK7, MIIP, MTCL1, MYDGF, NOX4, NQO2, NR0B1, NR0B2, NR3C1, NRG1, NRXN2, NUDT7, OR7A5, PATJ, PGGT1B, PHKG2, PLGRKT, PLPBP, PLS3, PLSCR2, PLSCR4, PLXDC1, PLXNA1,
PLXNB1, PLXNC1, PODXL, POLB, POU5F1B, PPP1R14B, PPP6R1, PRDM2, PRKCI, PRNP, PRPF18, PRX, REEP4, RELB, RFPL2, RFX1, RIMS2, RPA1, RPA2, RPL18, RREB1, SERPINB13, SERPINB3, SIGLEC8, SLC22A1,
SLC29A1, SLC30A10, SLC38A6, SLC3A2, SNAPC3, SOD2, SOS2, SOX11, SPICE1, SPINK2, SPN, SRC, SRPK3, SSTR3, STAMBP, TMEM106C, UBOX5, VEGFA, YME1L1, ZKSCAN5

Down-regulated or lower (74):
- ABHD2 (abhydrolase domain containing 2, acylglycerol lipase)
- ADRB3 (adrenoceptor beta 3)
- AFF1 (ALF transcription elongation factor 1)
- AICDA (activation induced cytidine deaminase)
- AKR1C1 (aldo-keto reductase family 1 member C1)
- ALDOB (aldolase, fructose-bisphosphate B)
- AP3S2 (adaptor related protein complex 3 subunit sigma 2)
- APBB2 (amyloid beta precursor protein binding family B member 2)
- APMAP (adipocyte plasma membrane associated protein)
- APOC4 (apolipoprotein C4)
- APOE (apolipoprotein E)
- ARHGAP25 (Rho GTPase activating protein 25)
- ASB4 (ankyrin repeat and SOCS box containing 4)
- ASF1B (anti-silencing function 1B histone chaperone)
- ASGR2 (asialoglycoprotein receptor 2)
- ATF4 (activating transcription factor 4)
- ATP5MG (ATP synthase membrane subunit g)
- ATP5PO (ATP synthase peripheral stalk subunit OSCP)
- ATRX (ATRX chromatin remodeler)
- BABAM2 (BRISC and BRCA1 A complex member 2)
- BAG3 (BAG cochaperone 3)
- BCL7A (BAF chromatin remodeling complex subunit BCL7A)
- BRCA2 (BRCA2 DNA repair associated)
- CASKIN2 (CASK interacting protein 2)
- CCL18 (C-C motif chemokine ligand 18)
- CCNC (cyclin C)
- CD24 (CD24 molecule)
- CD55 (CD55 molecule (Cromer blood group))
- CD7 (CD7 molecule)
- CDC14B (cell division cycle 14B)
- CDC23 (cell division cycle 23)
- CDK5RAP3 (CDK5 regulatory subunit associated protein 3)
- CEP135 (centrosomal protein 135)
- CEP97 (centrosomal protein 97)
- CHD3 (chromodomain helicase DNA binding protein 3)
- CLDN14 (claudin 14)
- CXCR3 (C-X-C motif chemokine receptor 3)
- DAXX (death domain associated protein)
- DIPK2B (divergent protein kinase domain 2B)
- DSC3 (desmocollin 3)
- EIF2D (eukaryotic translation initiation factor 2D)
- ELAVL4 (ELAV like RNA binding protein 4)
- EPHA7 (EPH receptor A7)
- ESRRA (estrogen related receptor alpha)
- ETV5 (ETS variant transcription factor 5)
- FOXJ3 (forkhead box J3)
- GABRP (gamma-aminobutyric acid type A receptor subunit pi)
- GAS2 (growth arrest specific 2)
- GJB5 (gap junction protein beta 5)
- GOLGA1 (golgin A1)
- GP2 (glycoprotein 2)
- GREM2 (gremlin 2, DAN family BMP antagonist)
- GRWD1 (glutamate rich WD repeat containing 1)
- GTF2E2 (general transcription factor IIE subunit 2)
- HEXIM1 (HEXIM P-TEFb complex subunit 1)
- HNRNPH2 (heterogeneous nuclear ribonucleoprotein H2)
- HSPA1A (heat shock protein family A (Hsp70) member 1A)
- IGFBP3 (insulin like growth factor binding protein 3)
- LIPA (lipase A, lysosomal acid type)
- MYCBP (MYC binding protein)
- NPRL2 (NPR2 like, GATOR1 complex subunit)
- PRKCQ (protein kinase C theta)
- PSMA7 (proteasome 20S subunit alpha 7)
- QTMAN (queuosine-tRNA mannosyltransferase)
- RAB27A (RAB27A, member RAS oncogene family)
- RBM48 (RNA binding motif protein 48)
- RPAIN (RPA interacting protein)
- SNX11 (sorting nexin 11)
- TMEM230 (transmembrane protein 230)
- TWF2 (twinfilin actin binding protein 2)
- UBE3B (ubiquitin protein ligase E3B)
- ZMIZ1 (zinc finger MIZ-type containing 1)
- ZSCAN12 (zinc finger and SCAN domain containing 12)
- ZYX (zyxin)
